Set: nortriptyline-7422
Species: Homo sapiens
Database: Enrichr library Old CMAP
Set type: genes differentially expressed after treatment with a drug or compound
Resource: http://www.broadinstitute.org/cmap/

Up-regulated or higher (100):
- TXNRD2 (thioredoxin reductase 2)
- KIF3C (kinesin family member 3C)
- FBXL15 (F-box and leucine rich repeat protein 15)
- SLC7A11 (solute carrier family 7 member 11)
- LPIN1 (lipin 1)
- PACS1 (phosphofurin acidic cluster sorting protein 1)
- APOD (apolipoprotein D)
- PBXIP1 (PBX homeobox interacting protein 1)
- PDE12 (phosphodiesterase 12)
- FKBP10 (FKBP prolyl isomerase 10)
- MAFF (MAF bZIP transcription factor F)
- ALDOB (aldolase, fructose-bisphosphate B)
- CHST7 (carbohydrate sulfotransferase 7)
- GADD45B (growth arrest and DNA damage inducible beta)
- PML (PML nuclear body scaffold)
- DACH1 (dachshund family transcription factor 1)
- ITGA3 (integrin subunit alpha 3)
- SFXN3 (sideroflexin 3)
- FLT4 (fms related receptor tyrosine kinase 4)
- PHLDA1 (pleckstrin homology like domain family A member 1)
- HSPG2 (heparan sulfate proteoglycan 2)
- MVD (mevalonate diphosphate decarboxylase)
- FGFR4 (fibroblast growth factor receptor 4)
- ISG15 (ISG15 ubiquitin like modifier)
- PMEL (premelanosome protein)
- HMGCS1 (3-hydroxy-3-methylglutaryl-CoA synthase 1)
- SUN1 (Sad1 and UNC84 domain containing 1)
- TRIM2 (tripartite motif containing 2)
- SLC22A1 (solute carrier family 22 member 1)
- DSC2 (desmocollin 2)
- DUSP4 (dual specificity phosphatase 4)
- SPRY2 (sprouty RTK signaling antagonist 2)
- ANK3 (ankyrin 3)
- LPIN2 (lipin 2)
- SQSTM1 (sequestosome 1)
- SPTBN1 (spectrin beta, non-erythrocytic 1)
- INSIG1 (insulin induced gene 1)
- TP53I11 (tumor protein p53 inducible protein 11)
- NOX1 (NADPH oxidase 1)
- OASL (2'-5'-oligoadenylate synthetase like)
- ZNF484 (zinc finger protein 484)
- GDPD5 (glycerophosphodiester phosphodiesterase domain containing 5)
- MSMO1 (methylsterol monooxygenase 1)
- ZNF45 (zinc finger protein 45)
- IFITM1 (interferon induced transmembrane protein 1)
- TMPRSS2 (transmembrane serine protease 2)
- DNAJA4 (DnaJ heat shock protein family (Hsp40) member A4)
- GLP1R (glucagon like peptide 1 receptor)
- IRF9 (interferon regulatory factor 9)
- TRIM3 (tripartite motif containing 3)
- PIM1 (Pim-1 proto-oncogene, serine/threonine kinase)
- GRB10 (growth factor receptor bound protein 10)
- IRF5 (interferon regulatory factor 5)
- PLAGL1 (PLAG1 like zinc finger 1)
- ABCA2 (ATP binding cassette subfamily A member 2)
- FAM117A (family with sequence similarity 117 member A)
- PLCB1 (phospholipase C beta 1)
- ESRRA (estrogen related receptor alpha)
- DDIT4 (DNA damage inducible transcript 4)
- SSPN (sarcospan)
- STARD5 (StAR related lipid transfer domain containing 5)
- MBD1 (methyl-CpG binding domain protein 1)
- BIN1 (bridging integrator 1)
- CDK6 (cyclin dependent kinase 6)
- NFKBIB (NFKB inhibitor beta)
- ZNF141 (zinc finger protein 141)
- EFNB1 (ephrin B1)
- SPRED2 (sprouty related EVH1 domain containing 2)
- RNFT2 (ring finger protein, transmembrane 2)
- SYBU (syntabulin)
- ZER1 (zyg-11 related cell cycle regulator)
- IFIT1 (interferon induced protein with tetratricopeptide repeats 1)
- NR3C1 (nuclear receptor subfamily 3 group C member 1)
- PLA2G3 (phospholipase A2 group III)
- SLC2A6 (solute carrier family 2 member 6)
- DLG3 (discs large MAGUK scaffold protein 3)
- SEMA3F (semaphorin 3F)
- CYP26A1 (cytochrome P450 family 26 subfamily A member 1)
- IFI6 (interferon alpha inducible protein 6)
- LZTFL1 (leucine zipper transcription factor like 1)
- EIF5 (eukaryotic translation initiation factor 5)
- SQLE (squalene epoxidase)
- CREBZF (CREB/ATF bZIP transcription factor)
- NCOA2 (nuclear receptor coactivator 2)
- SYT17 (synaptotagmin 17)
- CCNG2 (cyclin G2)
- GGPS1 (geranylgeranyl diphosphate synthase 1)
- AKT2 (AKT serine/threonine kinase 2)
- USB1 (U6 snRNA biogenesis phosphodiesterase 1)
- ETV5 (ETS variant transcription factor 5)
- OAS1 (2'-5'-oligoadenylate synthetase 1)
- ETS2 (ETS proto-oncogene 2, transcription factor)
- ZNF589 (zinc finger protein 589)
- SP110 (SP110 nuclear body protein)
- HMOX1 (heme oxygenase 1)
- MIA2 (MIA SH3 domain ER export factor 2)
- HMGCR (3-hydroxy-3-methylglutaryl-CoA reductase)
- RTL10 (retrotransposon Gag like 10)
- REM1 (RRAD and GEM like GTPase 1)
- CHKB (choline kinase beta)

Down-regulated or lower (100):
- BAP1 (BRCA1 associated deubiquitinase 1)
- ZNF408 (zinc finger protein 408)
- NES (nestin)
- LOC171220
- GUSBP3 (GUSB pseudogene 3)
- ZMAT5 (zinc finger matrin-type 5)
- GPR27 (G protein-coupled receptor 27)
- PDZRN3 (PDZ domain containing ring finger 3)
- ZNF668 (zinc finger protein 668)
- VPS39 (VPS39 subunit of HOPS complex)
- KRT13 (keratin 13)
- ZNF552 (zinc finger protein 552)
- PIN1 (peptidylprolyl cis/trans isomerase, NIMA-interacting 1)
- ACVR2B (activin A receptor type 2B)
- STAG3L4 (STAG3 cohesin complex component like 4 (pseudogene))
- ZBTB39 (zinc finger and BTB domain containing 39)
- SPIDR (scaffold protein involved in DNA repair)
- H2AC8 (H2A clustered histone 8)
- CUEDC1 (CUE domain containing 1)
- DHDDS (dehydrodolichyl diphosphate synthase subunit)
- TMEM254 (transmembrane protein 254)
- MITF (melanocyte inducing transcription factor)
- IRX4 (iroquois homeobox 4)
- C1orf56 (chromosome 1 open reading frame 56)
- ZW10 (zw10 kinetochore protein)
- MBNL3 (muscleblind like splicing regulator 3)
- ALKBH1 (alkB homolog 1, histone H2A dioxygenase)
- SSBP3 (single stranded DNA binding protein 3)
- GTF2F2 (general transcription factor IIF subunit 2)
- ZNF219 (zinc finger protein 219)
- B3GNT1
- ZDHHC13 (zDHHC palmitoyltransferase 13)
- PLCB3 (phospholipase C beta 3)
- YJU2B (YJU2 splicing factor homolog B)
- OSGEP (O-sialoglycoprotein endopeptidase)
- ZNF574 (zinc finger protein 574)
- QTRT2 (queuine tRNA-ribosyltransferase accessory subunit 2)
- CEP85 (centrosomal protein 85)
- CGREF1 (cell growth regulator with EF-hand domain 1)
- XRCC3 (X-ray repair cross complementing 3)
- CFD (complement factor D)
- ZKSCAN3 (zinc finger with KRAB and SCAN domains 3)
- NUP62CL (nucleoporin 62 C-terminal like)
- RCC1L (RCC1 like)
- TMEM187 (transmembrane protein 187)
- SMARCAL1 (SNF2 related chromatin remodeling annealing helicase 1)
- RPRM (reprimo, TP53 dependent G2 arrest mediator homolog)
- SCAMP5 (secretory carrier membrane protein 5)
- EHHADH (enoyl-CoA hydratase and 3-hydroxyacyl CoA dehydrogenase)
- PTPRU (protein tyrosine phosphatase receptor type U)
- CISH (cytokine inducible SH2 containing protein)
- CYP20A1 (cytochrome P450 family 20 subfamily A member 1)
- PUS7L (pseudouridine synthase 7 like)
- SLC6A14 (solute carrier family 6 member 14)
- STEEP1 (STING1 ER exit protein 1)
- CHMP7 (charged multivesicular body protein 7)
- PP14571
- BPHL (biphenyl hydrolase like)
- PECR (peroxisomal trans-2-enoyl-CoA reductase)
- CLUHP3 (CLUH pseudogene 3)
- ZNF226 (zinc finger protein 226)
- CEP131 (centrosomal protein 131)
- CBR3 (carbonyl reductase 3)
- TSEN2 (tRNA splicing endonuclease subunit 2)
- DDIT3 (DNA damage inducible transcript 3)
- ZNF365 (zinc finger protein 365)
- EVPL (envoplakin)
- DEAF1 (DEAF1 transcription factor)
- NRSN2 (neurensin 2)
- TFAP4 (transcription factor AP-4)
- H1-3 (H1.3 linker histone, cluster member)
- SPSB1 (splA/ryanodine receptor domain and SOCS box containing 1)
- PARD6A (par-6 family cell polarity regulator alpha)
- ALKBH4 (alkB homolog 4, lysine demethylase)
- AP3M2 (adaptor related protein complex 3 subunit mu 2)
- CAMKMT (calmodulin-lysine N-methyltransferase)
- RAB23 (RAB23, member RAS oncogene family)
- LRP5 (LDL receptor related protein 5)
- ASB7 (ankyrin repeat and SOCS box containing 7)
- WDCP (WD repeat and coiled coil containing)
- LRCH1 (leucine rich repeats and calponin homology domain containing 1)
- ZNF254 (zinc finger protein 254)
- RNASEH2B (ribonuclease H2 subunit B)
- COL4A5 (collagen type IV alpha 5 chain)
- TULP4 (TUB like protein 4)
- RPAP1 (RNA polymerase II associated protein 1)
- GRB7 (growth factor receptor bound protein 7)
- TUBA3C (tubulin alpha 3c)
- MGA (MAX dimerization protein MGA)
- MECR (mitochondrial trans-2-enoyl-CoA reductase)
- SCUBE2 (signal peptide, CUB domain and EGF like domain containing 2)
- PRKX (protein kinase cAMP-dependent X-linked catalytic subunit)
- SLC9A2 (solute carrier family 9 member A2)
- NHEJ1 (non-homologous end joining factor 1)
- NDUFAF7 (NADH:ubiquinone oxidoreductase complex assembly factor 7)
- ZCWPW1 (zinc finger CW-type and PWWP domain containing 1)
- ATAD5 (ATPase family AAA domain containing 5)
- COQ3 (coenzyme Q3, methyltransferase)
- HP1BP3 (heterochromatin protein 1 binding protein 3)
- SNHG20 (small nucleolar RNA host gene 20)
